Set: Irf1 Irf3 Immortalized Hepatocytes GSE114916 1
Species: Homo sapiens
Database: Enrichr library RNAseq Automatic GEO Signatures Human
Study: GSE114916
Set type: genes differentially expressed between conditions of a GEO RNA-seq study

Up-regulated or higher (250):
PRX, LRP1, ZER1, DCAF16, ZBED1, CD99L2, PTPRB, PGF, EEF2, PFN2, SESTD1, SLC25A27, MARCHF8, RHOBTB3, CNTRL, FBLN2, GCSHP3, CLCN4, NPAS2, CCDC50, PREX1, NR4A1, ATP5MC3, YPEL1, WASH2P,
LAT2, SNED1, IAH1, CTDSP2, SARDH, CPD, KIZ, COLGALT1, AHSA1, EFHD1, FIGN, ATG9A, CNNM3, GNG7, CCNG2, FHIP1A, DOCK2, TIMP2, INSR, SEMA4D, PCK2, ST6GAL2, SEMA5B, ARPC1A, SIL1,
MOB3A, FAM168B, APOD, CERS4, ACACB, PIGZ, TGFB3, G0S2, KIFC1, CDKN2C, PCDHB14, COL5A2, SMPD4, MLXIPL, USP30, MAGI1, COL21A1, RAB11FIP4, PLIN3, MFSD6, SLC6A8, ECM1, FAM117A, EMC9, MYLK2,
ATP11A, ANXA6, HDAC1, CNN2, LIFR, GP6, ZNF185, TRPV4, EPHB3, NUPR1, KCNC4, PLEK2, ACSL1, CES4A, ST6GALNAC2, MISP, AGO1, HCFC2, SEMA3A, FAM117B, GJB2, PHOSPHO1, SLC22A23, COL4A1, LDLRAD4,
CTSF, LAMC3, GSN, ABI3BP, RAP1GAP2, GMPR, KREMEN1, SH3GLB2, DIRAS1, NOTUM, MPP7, WHRN, PTPRU, MAPT, FSD1, FZD6, H6PD, CRYL1, LMO4, PCOLCE, ABCG2, CELSR2, ALAD, DAG1, CDON,
COL8A2, PLXND1, BAIAP2L1, HAPLN3, BBS5, CCDC69, UNC13D, MEGF9, RP11-345P4.6, GPR162, LAPTM5, STAC, TIPE1, KIF7, GM2A, TMEM38A, HOXC12, HIPK3, PRICKLE1, ECHDC2, CLSTN1, RASA4CP, HOXB3, SCARB1, ARHGEF37,
HOXC13, TMED8, YEATS2, NXN, DIP2C, KIAA1958, ENTPD2, MRC2, TMT1A, SLC43A1, ZDHHC8BP, RGS9, AC013461.1, CDK5RAP2, DIP2A, MYO7A, SLC27A1, TMEM98, ATP8B3, MFGE8, VTN, HMG20B, ATP2A3, R3HDM4, COL4A2,
ANKDD1A, PADI2, ALDH1L2, FAF1, PTK7, GPRASP2, CDKN2D, WASH7P, CDC42BPG, MERTK, FAM78A, RP11-1035H13.3, OLFML2A, PLCD1, PBX3, CCDC85A, CCDC74B, PDK3, PPP2R5D, SH3BP1, SARAF, SNX30, COL6A3, HDAC5, AMBP,
NDRG2, HSPD1P11, MAP3K2, PSD3, PTGS1, IFT43, POMT2, TENM4, DLX3, TTLL5, MGAT5, CTSZ, ITPRID2, CIT, INPP4A, ETNK2, GLT8D2, FKBP9P1, NUMA1, ANKH, FAM43A, NISCH, ARRB1, PSAP, RP11-296A16.1,
DLX4, MAPRE3, TOX2, MTHFR, LMBR1L, CKAP4, TBC1D13, KCNH3, SHOX2, ATOH8, LRRC8A, SPTB, TFF3, GCK, VIPAS39, SH3BP5, SVEP1, LBH, WASH3P, PKIG, INSYN2B, SOX13, NEBL, REPS2, ADM

Down-regulated or lower (250):
COCH, GULP1, RELB, SERPINE2, E2F4, NGF, MYC, ACTA2, SYT15, PUM3, EYA2, SLC16A7, PUS7, RP3-403A15.5, MAP2K3, CCL20, MUC1, ZNG1E, IER3, KLHDC9, TNFAIP2, ANO9, C4A, B4GALT1, SOD2,
SAMD9L, TRABD2A, MPHOSPH6, ZNF607, GRIP1, IFT70A, TRIM22, FBN1, LAMA3, NECTIN3, DHRS2, ATP10D, CXCL1, NKX3-1, SLC16A9, MEF2C, PLD5, FGG, PLAA, PKIA, TMOD2, BMP5, CTC-479C5.12, PCOLCE2, ARAP2,
OGFOD1, SHISA2, BID, KIFAP3, PURB, ABTB3, CIMIP2C, DPH2, OR2I1, FGB, EML1, LIF, IL4I1, FN1, GPATCH4, SULF2, TYW1B, PTN, ADAP1, LOX, ADD2, PCDH7, TDP1, CMTR2, NUP93,
LINC02693, SETD6, DDX52, PCDH10, ADGRF4, IL6, CNRIP1, DNAH11, POPDC3, TNS1, CCL2, AHNAK2, NOL6, CLDN2, VAC14, NFKB2, TTLL7, TANGO6, RP4-663N10.2, GPR37L1, TNF, USP10, GGT4P, AHR, METTL1,
STAT3, UBD, MYOCD, PLAU, PSME3, DDX60L, UGT2B7, LRP8, CYTIP, BCAT1, CXCL3, SAMD4A, SERPINA3, IL15, TM4SF18, RGMB, HAS3, ZFP90, GBP2, DDX21, DCAF13, ABCA12, UBAP2, OSBPL6, POPDC1,
TNFAIP3, CFI, THBS1, ZNF827, PPM1H, CSF2, HPGD, IFNAR2, PRDM8, CDK14, NFKBIA, CES2, HMGCLL1, ARHGAP5, WDR43, CCDC136, MTHFD1L, FBXL7, GBP1, CCDC18, DENND1B, BIRC3, GBP3, FAM171B, ACTC1,
DPY19L2, CTD-2192J16.17, SLC7A8, EHF, NIP7, SNRPA1, LTB, GRAMD2B, TENT5A, POU2F2, SLC7A6, KCTD12, PML, ALDH1B1, GCNT1, DTNA, C3, FYN, RUMY2, CXCL2, CTSS, CPNE7, CXCL8, HRH1, CDYL2,
DYNLL2, BAG5, USB1, XAF1, TLR4, SLC2A6, TNFRSF9, C8orf33, URB2, NFKBIE, AMIGO2, CENPBD1P, CCDC9B, PTX3, SOCS3, KLF12, FGA, GREM1, CDH16, COA7, ZNF354C, HECW2, NOP2, GPRC5B, CRACD,
MB21D2, SNAPC5, ICAM1, NOL8, MDM2, KCTD11, BCL3, PSMB10, PDE7B, FAR2P2, FCGR1BP, IL32, WDR3, MT2A, ATMIN, ZC4H2, EIF5, AEN, UTP4, CCDC198, SERPINB8, GJA1, DNAJB5, PAM, NOP16,
CBLN2, CFB, HIVEP1, BCL2A1, MX1, JAKMIP2, NREP, CLDN1, CYP1B1, DRAM1, ZNF319, THY1, LYNX1, GDAP1, CLMN, EDA2R, NNMT, SECISBP2, CCDC71L, ZC3H12A, CCDC85C, ZNF565, PSMD7, TRIM24, TRIM37
